# Cell-essential genes in an RB1 KO mutant background in HEK293-A, Mutation: RB1 (ETG5925) KO

Organism: Homo sapiens
Source: BioGRID ORCS
Library: Toronto Knockout version 3 (TKOv3) (CRISPRn, knockout, Cas9)
Format: Pool, negative selection
Genes scored: 18053
Analysis: BAGEL
Study: Feng X (2022), PMID 35559673

Authors screened for genes essential in an RB1 knock-out HEK293A cell line

Hits (2149):
PES1, NUP50, RPL14, RARS2, ELP5, RPS11, TBCA, PCBP1, PLK1, HNRNPK, HSPA9, BUB3, TPT1, ACTR2, XPO1, GRPEL1, POLR2C, PSMC6, IBA57, RPL10A, EIF3A, CCT6A, EIF2B5, CDCA5, GPN3,
RAN, ATP5F1B, EIF3F, DHX37, TIMM44, PDAP1, EIF3D, SF3B4, RRM1, RPL8, CENATAC, PSMA3, NOB1, PSMG3, HEMK2, CIAO2B, POLR1B, COPA, PSMA6, ALG1, GPN1, SSU72, UTP4, POLR2D, ELOB,
GNL3, MARS2, RACK1, INTS9, RPS3, PSMB7, EXOSC7, EIF3M, DHX9, DKC1, NXF1, NAA25, CDCA8, DHDDS, DBR1, PSMA4, RPL11, PSMD11, MRPL13, MRPL57, DUT, RANGAP1, EIF3E, PRMT5, NLE1,
VARS1, EIF2S1, RNMT, ATP2A2, ZNF407, SNRPD2, TSEN54, RRP1, DAP3, LSM2, SYS1, WDR82, WDR1, THAP1, CENPM, ARCN1, PDCD11, CCT5, NUP205, LONP1, CDK7, WDR33, AARS1, RBM25, PTPA,
CTDNEP1, CCT4, TXNL4A, FTSJ3, RPA1, ZNF207, LRR1, RNGTT, ENO1, ZNHIT2, NXT1, KTI12, MTOR, RTCB, RPS2, NUP93, PPP1R8, NAA38, NUDC, CDT1, PSMB2, IMP4, EEF1G, TEFM, CPSF1,
QRSL1, EXOSC4, EIF3I, MRPS16, CCT2, TLK2, CCT3, EIF3B, VARS2, PCNA, RBBP4, KPNB1, MTG2, DDX46, DHX15, TACC3, PRPF38A, CHAF1A, POLR3H, SRSF1, PSMB4, NEDD1, NUP85, HINFP, ALYREF,
RAE1, DDX21, RRP9, FXN, ELL, UBE2I, TCP1, TEDC1, GLRX5, TRAIP, SF3B3, CSTF1, PRPF38B, SF3B1, INTS11, NOP16, ACTR1A, ILF2, IGF1R, RPL18A, SNRPD1, TRIT1, DDX11, SMC3, EIF4A1,
PSMA5, KIF2A, DPAGT1, NGDN, THOC3, HNRNPU, NSF, WDR77, SRSF3, SUPT6H, CENPN, RABGGTB, MIS18BP1, ADSL, ALG2, MRPL38, SKA2, EIF5B, RPS23, NOC4L, STRAP, PSMA7, OGT, NAA10, MAD2L2,
PSMC5, POLR2L, IPO13, DDX51, RAD9A, CDC73, CFAP298, HEATR1, NAA50, ACTR3, EXOSC5, TWNK, FCGR1A, RPS9, MPHOSPH10, CSE1L, METTL3, NUP133, RPL38, SLC35B1, CDK9, POLG2, ETF1, TFB2M, LSG1,
DCTN5, NOL6, SS18L2, NHP2, PLK4, EXOSC3, TOMM22, LARS1, RCL1, CDK11A, WEE1, SNRNP200, SAE1, NOP58, MRPL41, MRPL45, ABT1, NUP153, PRPF8, SRBD1, EIF2B1, ATP6V0C, PPP1R12A, FBL, ISG20L2,
SART3, CENPW, MCM3AP, MED14, RTTN, RBM17, GPS1, RPL36, MED8, DAD1, SNW1, ELP6, PFN1, RPL3, SPOUT1, QARS1, CDC123, PSMD2, PSMB1, RIC8A, UTP23, PTPN23, TRAPPC1, PSMB5, C1QBP,
CKAP5, DDX3X, COPS6, TSR1, PMPCA, LSM3, CDC6, ORC6, ATP5PO, PPP6C, CIAO3, SF3A3, KRR1, MRPL44, SF3A2, GPN2, POLR3K, DHPS, ZFX, KIF23, BUD31, NUP43, ERCC2, MFAP1, ROMO1,
HAUS3, WAPL, YTHDC1, PDCL, CPSF4, DDX24, RAD21, MRPS11, NCAPD2, CNOT3, SARS1, RPP21, LSM7, NOP2, SDE2, ESPL1, SYMPK, MOCS3, CFAP410, CDIPT, VMP1, FAU, CIAO1, MED24, MRM2,
DHX33, CDC37, EIF3G, ERH, SNRPA1, NDOR1, AAMP, HSPA14, AURKAIP1, ARX, FARSB, DTL, DDX59, TINF2, POP5, CEBPZ, GET3, CPOX, PSMB3, METTL16, TSFM, CSNK2B, POLR3C, PSMA2, SBDS,
URB2, HGS, NOP9, RBBP5, KIF20A, LAGE3, CLNS1A, KANSL2, INTS13, COPB1, CTCF, RPL35, ATP5F1D, PSMC3, RPS14, DDX49, PSMD4, ARF4, TXN2, ZNHIT3, PNPT1, CHORDC1, ACTR10, SPC25, YARS1,
RPL19, RPL4, TUFM, RPL30, SNUPN, NDC80, TONSL, DDX19A, NUS1, SLC7A6OS, SETD1A, RPL18, TNPO1, MRPL35, DDX55, BOP1, ATP6V1A, CDK1, PARS2, MRPL53, POLRMT, ACTL6A, RMP24, MRPS34, IMP3,
PABPN1, MRPL28, MED17, GEMIN8, OTUD5, HAUS4, CENPC, CCT8, LTO1, SRP14, UTP6, CDK12, RAD1, CCNK, UTP15, CHEK1, DRD5, ARPC4, HMBS, CDCA3, COX5B, HUS1, PELP1, CYC1, KIF11,
RERE, PSMD7, UTP20, PELO, LUC7L3, TIMELESS, OIP5, MED26, GTF2A2, YBEY, DPY30, NVL, RPS15A, DYNC1I2, NUF2, KNTC1, CDC40, PRPF4, GINS2, DCTN2, RPS5, COPB2, TUT1, SMU1, PRMT1,
POLD3, UBE2M, MSTO1, MRPL33, TAF13, TARS2, NUP58, NUP155, TDG, SMG5, TIMM10, GTF3C5, LSM6, MASTL, MRPS23, RUVBL1, U2AF2, VPS29, MIS18A, MRPS12, GET1, WDR12, SUPV3L1, CHTF8, KAT2A,
RBM39, RPF2, EIF3J, MTREX, TUBGCP4, WDR5, SKA3, ELP3, DND1, POLR3A, RACGAP1, COPE, DDX54, TFAM, PKMYT1, RPL28, CPSF6, UQCRFS1, REXO1, ATP6V1D, FEN1, NPAT, POLR3B, ATXN7L3, GTPBP10,
SPDL1, PTBP1, DHX8, THOC2, FBXO5, LCN8, KATNB1, MED30, CENPI, YEATS4, TSEN2, MYC, HSF1, RPS13, TRAPPC11, PDPK1, CARS2, DDX56, LAMTOR5, VPS25, AHCY, KPNA2, NAA35, TUBB, PMPCB,
MAK16, CFDP1, TUBE1, ILF3, SRP9, MRPL34, NCBP2, KDM2A, LYRM4, TOP3A, VPS28, CDC45, HSD17B10, ANAPC11, MRPS18C, PFDN2, GTPBP8, BUB1B, FARSA, U2AF1, EIF4B, TAF12, NARS1, NDUFAF8, RPP14,
ANAPC4, AFG3L2, NIP7, POLR1C, NDUFB7, THOC7, DOHH, ECD, MST1, TEX10, TPI1, RFC5, DLST, AGAP2, NOP56, WDR24, CTDP1, HYPK, VPS35, TAF5, BCS1L, PPP1R11, UBR5, MED18, RPL23,
TTC27, TRMT61A, RPA3, NAA20, RPP38, GMPPB, PHB2, CHCHD1, SBNO1, RPP30, ANKLE2, DSN1, RMP64, CMTR1, RPS19, GUK1, RPS8, IPO9, CFL1, COA7, NOLC1, TSR2, HAUS8, FARS2, RPL35A,
PMF1, CCNH, SEPSECS, TPX2, ATP6V1G1, TBCB, USP10, WARS2, MCMBP, INTS15, SF1, TRAPPC4, EIF2B3, KARS1, ASH2L, PSMG1, LARS2, CACTIN, MRPL39, PRPF40A, STAT5A, INTS8, RPS19BP1, GINS3, SOD1,
SMC4, NDUFA11, CINP, HYOU1, CTPS1, RNF8, HNRNPL, TOMM40, SAMM50, GRB2, SEC61A1, PUF60, INAFM1, WDR46, PPP1R2, TLN1, PPIL4, YRDC, GEMIN5, EIF6, PSMD8, UBA2, ATP6V1B2, MRPL12, XPO5,
SUPT16H, WDR74, DNM1L, FNTB, ANKRD52, MRPS6, COX7C, COASY, UBA52, DIS3, TIMM29, CLTC, RFC3, TBCE, RPS25, CMPK1, GFER, HSPA5, MECR, GTF2B, POLR1A, ZPR1, RPAP1, RPSA, SUPT4H1,
FDX2, RPL7, URB1, PRPF3, DDOST, NSMCE1, TUBG1, UROD, SMG7, EIF1, WDR43, CENPO, LIAS, PTDSS1, DNAJA3, GMPS, NUP98, PSMD14, EIF4A3, MRM3, SMC1A, MTPAP, NELFA, WDR25, RAD51C,
ZSWIM8, WBP11, NUP62, RRM2, COPS5, CCDC22, CUL1, GNL2, TIMM22, RNASEK, WDR18, MED13L, NOL11, PRELID1, CDC16, DYNLRB1, DNAAF10, NCKAP1, PTK2, XRN1, AQR, ITGB1, TDP2, EXOSC10, NDUFA13,
LCN15, SAP18, CCNC, CDC7, TRNT1, SRSF11, EIF3H, ZZZ3, MRPS21, SUDS3, CHAF1B, POLD2, ZFC3H1, RPL27, PPP2R1A, CTBP2, NUTF2, DARS2, POLR2H, YJU2, MRPS18B, MBTD1, GOSR2, ZBTB11, RANBP1,
PPP4C, SEC13, MAT2A, TMEM258, METTL1, PAXBP1, SNRNP27, AATF, TAF8, CCAR1, MRPS30, RPL13, PFAS, INTS10, DDX10, TICRR, GTF3C3, POLE2, IQGAP3, EXOSC6, MORN3, RAD51, PLRG1, PDCD5, MRPL21,
EIF4G1, RNPC3, NAA40, AFG2A, UTP3, RBFA, DMAP1, SNAPC2, EXOSC2, NRF1, CPSF3, RHOT2, SDAD1, COL1A1, DLD, PCF11, NAA30, LINC02875, RIOK1, CDC27, RPL27A, PTPMT1, NSMCE2, ZNF236, RCC1L,
PISD, NUP214, MRPL50, RTEL1, POLR2I, LPAR2, CNPY2, AFG2B, PSMC1, RPL37A, TRAPPC3, COX5A, RHOA, SACM1L, RAD17, CHCHD4, STAG2, DDB1, TBL3, GPI, NUDT4, ELOF1, TBP, RPN2, CUL2,
TAF6, NKAPD1, NUP188, NAE1, NAT10, PRPF19, NEDD8, TARDBP, RPF1, KIF14, IARS1, SDHB, TADA1, TOMM70, WDR4, NCBP1, ESPN, DNAJC17, UQCRC1, SMNDC1, RPS6KB1, ELAC2, ARL2, STT3A, SARS2,
AP2S1, NDUFAB1, RAC1, NUDT21, RPS29, DDX23, NUDT17, MYBBP1A, RFC2, CRCP, CDC5L, VBP1, PPAT, RUVBL2, GCSH, TUBGCP3, NDUFB10, MOB4, CTNNBL1, TBCD, SETD1B, SPEN, INTS3, CUL3, ARMC7,
ZNF622, THOC6, ACTR6, POLR3E, RABGGTA, BAZ1B, ALDOA, RNF168, PSMA1, PFDN5, EXOSC8, ELP4, EIF4E, SNRPF, LCN1, BEST4, SLC22A31, DPH1, PSMG4, HAUS1, VAC14, MED6, NSUN4, CIAPIN1, RPA2,
ZCCHC9, MRPL15, SEC63, BYSL, SH3GL1, RPL15, ANKRD49, PWP2, MAPK8IP1, CCNA2, MTHFD1, NDUFB8, SHQ1, LCN10, OXA1L, XRN2, ANAPC1, MRPS24, SSBP4, IPO7, TIMM50, PSTK, TRIM37, LRPPRC, COX14,
COG8, IMPDH2, DAZAP1, WDR83, LYPLA2, MRPL37, BANF1, CCDC86, HAPLN2, FURIN, ZBTB2, RRP12, SETDB1, PI4KB, SPC24, URM1, SDHA, PSMD3, RPAP3, DPH3, EIF2S3, THG1L, FBRS, CTU2, COX11,
PDCD2, MRPL14, WDHD1, MED11, KIF18A, CENPT, DCAF13, TRAPPC8, RAD51D, YAE1, TAF3, PRUNE1, HIGD2A, SIRT7, LARP1, TAF5L, WDR75, ABCF1, B4GALNT1, POLR1G, NDC1, CDC23, COX17, HJV, DDX39B,
POT1, WRAP53, UBE2C, DDX18, ATP5PF, VCP, HPD, ZC3H10, NPLOC4, MRPL17, PLS3, GAR1, NELFB, POLE, PPP1R15B, SOD2, SNAPC4, UPF2, RPP25L, NUP54, ORC2, KANSL3, ZNF574, RPLP0, GEMIN2,
RPRD2, FRS2, TAF1C, NCAPH, SF3B5, SRCAP, EEF2, ATL2, RRN3, DDX6, SMS, OPA1, UTP25, PAFAH1B1, MMS22L, MED25, DONSON, ISCA1, RPN1, ATP6V1F, CENPA, INHBE, THOC1, MRPS35, PRORP,
AIFM1, ACLY, PFDN1, NUFIP1, NDUFS2, MRPL3, YY1, KANSL1, ATN1, PNN, POLR2E, ARRDC1, COX6B1, MCM6, TUBD1, ALG13, MIS12, RHOG, ERAL1, OXCT2, PSMC4, KIN, PIP4K2C, ANAPC2, DDX41,
HMGCS1, EARS2, AURKA, UBA1, NDUFB9, TPR, PGD, SNU13, LARP4, NR2C2AP, SEC16A, MCPH1, SF3B2, XRCC6, UMPS, KAT8, GBF1, DSCC1, CCT7, TMEM151A, TRMT112, EEF1A1, EBNA1BP2, NOC3L, WDR70,
ELP1, BANP, DDX27, RBM48, TTI1, SEC61B, DDX52, PTCD3, NOL7, TEKT4, HSPA8, DNM2, GADD45GIP1, SPCS2, CRNKL1, ELP2, BCOR, GAPDH, TOP2A, ZBTB17, PRPF39, PCYT1B, TMA16, ZW10, VIRMA,
NOTUM, SMG1, EIF2B4, NUMA1, CLASRP, UBTF, CPSF2, RPL10, SCFD1, HMGCR, EIF2S2, SRSF7, TADA2A, ELMO2, GLS2, GARS1, PHAX, NSMCE3, YJU2B, RPS3A, DOLK, MIPEP, RNASEH1, BCCIP, ILK,
TBKBP1, GTF2E2, NOL10, MEX3A, PPP2CA, MED21, GID8, USP5, GTF2H3, LETM1, HIRA, POLR3D, FLYWCH1, NMD3, TRRAP, RRP15, CENPK, ZCRB1, MALSU1, H2AZ1, VPS72, XPOT, ACAD9, PLCE1, WDR62,
MINDY1, PFDN6, SPCS3, CHMP1A, CCDC43, ACD, SASS6, GART, GADD45B, COX15, RPL34, NFYC, DDX28, DTYMK, BRD4, DDN, MRPL42, UBA3, GLE1, TAF11, TELO2, RAB11FIP3, PSMD12, MEPCE, DIDO1,
RANBP2, RPIA, TTC4, MLF2, C8G, ARPC2, FBXW5, XRCC5, UNC45A, CTDSP2, RBM22, MRPL22, TTC1, ARHGDIA, SCNM1, ANLN, CTC1, SLC35B2, MBD3, USF2, TMED2, STAT6, EIF1AD, MZT1, NARS2,
FOXM1, EXOSC1, PPP2R2A, RPTOR, FAIM2, PAIP1, GFI1B, SAP130, CDC20, TXNL4B, RPL41, NOL9, TIPRL, PSMD13, MAPT, SLU7, UQCRB, SCO2, AIRIM, POP7, PAXIP1, ARHGAP9, PGS1, NUP88, WARS1,
TFB1M, DNLZ, MRPL48, TRNAU1AP, APOF, SAP30BP, RBM15, C1orf56, PRR12, DPH7, ATP6V0D1, SMARCA5, PSMC2, OGDH, UBAP2L, CELF5, GNB1L, MCRS1, CRKL, TUBGCP2, UXT, PI4KA, CCDC137, SNRNP70, MED23,
COPS4, INTS4, EIF5AL1, CILP2, RPS16, CHD1, PDE12, SRP19, ENO3, PDRG1, SKIC8, DIPK1B, NAPG, FDX1, TBCC, SRFBP1, POLR1H, SUGT1, SRPRB, NDUFAF3, MRPS14, PRKRIP1, KIFBP, HJURP, SHOC2,
GABPA, DARS1, CIT, DDX47, NOC2L, COL5A1, SLBP, ABCC6, LMNB1, GPR137C, RIN1, MIOS, MRPL2, PSMD1, EIF2B2, PITRM1, CHMP5, RCC1, APOLD1, MRPL47, PRP4K, TTI2, ACTR8, KLF16, IDH3A,
MCM2, CSTF3, SRRT, WDR26, KRTCAP2, POLR1E, TERF2, GGPS1, A2M, CENPX, PPOX, CHERP, MED12, BRCA1, RRS1, TRMT6, PSMD6, ATP5PB, MED15, MRPL27, LIN54, BICDL2, COMMD5, NDUFB11, DEXI,
DNTTIP2, CARS1, BAP1, PLEKHM1, NFE2, DHFR, SKP1, DRC2, RPE, NSRP1, RICTOR, RIOK2, IRS2, RRAS2, MRPS18A, TIMM13, ISCU, PRPF31, GRSF1, PNPLA7, RBBP7, RPP40, ABCE1, ZMYND10, CCNB1,
GTF2A1, ANAPC5, SEPTIN4, TAF7, MRPS22, HSP90B1, TRMT5, NDUFS3, SLC34A3, MPP3, WNT1, GTF2H1, TSEN34, TEDC2, MBD6, DRG1, CCDC88B, NXPH4, MMGT1, NMT1, P2RX2, PLEKHG2, RPL32, KCNC4, ASB6,
AQP5, P2RX1, MRPL54, LIMS1, NUP37, GPATCH8, GRWD1, HDAC8, RPS27, RNASEH2A, ERCC1, RBMX, GATB, CWC22, SNF8, P4HA1, TOR1AIP1, INTS1, HNRNPDL, FDXR, HAUS6, TANGO6, SDHC, PCID2, IGFALS,
ZNF830, GTPBP4, DDX20, CALR3, SIPA1, TAF2, CAMSAP3, COX10, GSPT1, C1D, MIB1, DIABLO, HSCB, UTP14A, RPLP1, LAMTOR4, NUDCD3, BORCS8, MTRF1L, DCLRE1B, CD69, LTV1, LSM10, SART1, COQ2,
MMS19, ZBTB45, MDN1, AHCTF1, ZC3H3, NELFCD, CTNNBIP1, DMPK, DHX29, EXTL3, AKT2, KDELR1, ABHD17A, VOPP1, DNMT1, EIF5, RPS18, SSRP1, MRPS28, FAM32A, VGLL3, TEAD1, COX20, SNRPE, ZDHHC18,
MED16, TRA2B, CFAP20, TAF6L, DDX5, UBAC1, BRF1, MAU2, B3GAT3, DGCR8, JUN, TOP1, MED20, ATP6V0B, PREB, FLT3LG, BRD2, LSR, TJP3, TAF10, SYT11, PXN, NAPA, SPIC, ABCA2,
C8orf76, RNF4, CASC3, DUSP12, PGK1, PCM1, MNAT1, UTP11, EIF1AX, RABL6, AASDHPPT, HTATSF1, CELA1, NFU1, EID2B, SFSWAP, EFTUD2, ARHGEF17, OTUD4, NAA15, SIGLEC6, OXSM, INPP5E, PAK1IP1, PPP2R3C,
PPP1R35, C12orf56, EFL1, LAS1L, MARCHF9, SSR2, PAQR4, COPS3, PLEKHO1, UBE2S, LRRC23, NDUFC1, PDCD7, SCAF1, HOXC12, PALB2, SERBP1, GALNT6, NOP14, PIK3C3, NDE1, RFT1, MRPL43, BUB1, NDUFA1,
POFUT4, TRIAP1, AGPAT2, COPS2, BRD8, THOC5, COX19, TUSC2, SGCA, RXRA, PIH1D1, INO80B, UBE2O, ISCA2, VCF1, CBLL1, NEK1, ANXA9, PSMG2, TRMT1, PIAS4, TFAP4, MEIOB, SINHCAF, EEFSEC,
SYCE2, RBBP6, MLST8, YAP1, PNKP, HIP1R, JMJD8, VDAC2, WDR3, TNS2, MED27, TLCD1, TOE1, METTL17, NAB2, COQ4, HARS2, MCM4, YWHAE, SNRPB, MCTP1, NDUFA2, SNRPD3, LMTK1, PFKM,
RBX1, PTCH1, RHBDF1, GTF2F2, SMG6, BCAS2, SLC25A33, POLR1D, GPKOW, IFRD2, GEMIN7, PDZK1, PLEKHD1, BRAP, RIOK3, SLC39A5, CCDC12, GTPBP3, MED13, NOL12, PEX39, LCN6, RPUSD3, MRPL51, BRIX1,
TMEM242, MAP2K7, POLR2F, EXOSC9, MAD2L1BP, NONO, DHX16, HAUS5, GATC, YKT6, SEMA3G, COQ10A, XYLT2, MRPL11, EGFL7, KPNA1, ATP6V1E1, SEH1L, GID4, GHDC, CAMK2G, HPN, PIERCE1, SGO1, CALML6,
HCN3, CCDC47, NSD1, UBL5, GATAD2A, PET117, CIP2A, PTPN6, SLC30A9, SHLD2, MED7, HIGD1B, CYB561, SUGP2, VPS52, UNC13D, USE1, RNPS1, TUBGCP5, RPL5, ABHD11, FLII, SGF29, SCYL1, HNRNPA2B1,
CXorf58, PALM, ASPSCR1, ZRANB2, MVD, DPH5, CORO1C, CHMP6, SLC35A2, NCAPG, DCAF7, MRPS26, C19orf25, TSLIG3B, EXT1, STAC3, MFN2, POLA1, VAT1, NME6, LRRC73, FCF1, CDC42, MRPS10, CACNB3,
ATF7, NUCLEOLIN, IL12RB1, OSBP, WDR55, PPP1R1A, MRPL40, PHF12, CALR, FOSB, DAPK3, MCM10, SF3A1, ATP6V1C1, OXLD1, EP400P1, PTPN11, HCFC1R1, PDK3, NIT1, NUP210L, TBC1D30, TSLIG3C, SLC38A2, PPP1CB,
NACA, AQP2, TSACC, PAQR6, INTS5, ITGB7, BCL2L12, COPS8, CCDC124, MARVELD1, COA5, TM6SF2, REV3L, ADAMTSL4-AS1, MXRA7, ANGPTL8, BUD23, HNRNPH1, SHBG, PDE4DIP, USP1, RBM8A, ALG14, ZNHIT6, ITGA10,
CARM1, RTBDN, PIN1, ZNF101, TBX21, TMEM259, KNL1, SARNP, POLA2, STAC2, SNRNP40, HARS1, DMAC1, COMMD2, PAF1, EXOC4, FSCN2, MPRIP, IKBKG, GAK, SNX17, NCF1, NPL, TSEN15, RAB1B,
ENSA, PHF2, DBF4B, ENKD1, DHODH, MCM5, UAP1L1, SUPT5H, DNA2, UBQLN4, EZH1, BRPF1, ZC3HC1, NCSTN, MYO10, FXYD6, NIPBL, TAF1A, SRF, VMA22, DCTN3, CTR9, PHF5A, PPRC1, CLP1,
DNAH10, MRPL10, SRRM1, BRI3, XRCC3, IPO11, DYNC1LI1, TMEM160, YPEL5, ORC1, PIM1, PTP4A2, AKIRIN2, RAB13, STAB1, EFNA4, LSM12, IGF2BP1, PGAM5, BAK1, AC007431.1, USP39, HEXIM1, OPRD1, NFS1,
DNAJC9, GFM1, PPP6R1, CHMP2A, TCOF1, SHMT2, PDSS2, MYG1, PARL, TUBA1C, CDK2AP2, KMT5A, REST, MSRB1, SLC39A9, GIPC3, RBM14, RHOF, RHBG, CSNK1G2, B4GALT7, TRA2A, AMIGO2, BAG6, NDUFB4,
TOR4A, ADAM15, TSLIG1, FNBP4, ENY2, UPF3A, CAMSAP1, B3GNT3, CHST8, VMA21, RPL39, UQCRC2, STAU2, HUWE1, HSP90AB1, POLQ, DHX30, PARN, SSNA1, MRPS2, POLR2A, ALS2CL, DBP, ENTPD2, ALG8,
CAP1, KLHDC3, BPTF, RBM33, MSX2, ECHS1, COXFA4L2, WASHC2A, WBP1, WDR87, ABCB7, RIF1, PSMB6, FAAP100, GFM2, TMEM210, MED10, PIGS, VPS13D, HDAC5, ZNF595, CCDC174, POLR2B, RNF40, GPR19,
PDXDC1, TAMALIN, GEMIN4, SLC18A3, RPL7A, PERM1, GZMM, NFE2L3, COG1, CLPP, DRAP1, RAP1B, UQCRH, PPIL2, TMX2, PLA2G12A, RMI1, RBMX2, GSDMA, MRPL49, ATR, POP1, HIKESHI, STARD7, TAMM41,
RTN3, RNF113A, IQCH, PNO1, EXD3, EPS15L1, NDUFV2, NFATC2IP, HEBP1, DNAJC19, MEMO1, FAM106A, SLC25A26, ITGAV, RHEB, NTHL1, PPM1H, C16orf89, SOAT2, XTBD1, MARS1, RMND1, POLR2K, MATK, YARS2,
WNT5B, ZFR, TMEM161A, KCNJ9, RRP7A, ZC3H8, MTIF2, CDK2AP1, CHMP4B, NUDT19, LIN28B, TRUB2, MUC1, ATP5ME, NOM1, PABPC1, BLM, TEN1, TEPSIN, EFNA3, IDI1, FAAP20, TIMMDC1, KIAA1143, SRP68,
RAPH1, TAB1, ANXA7, PLEKHG6, PRIM1, WASF2, TMEM167A, COA3, EMC1, RPL31, FAM149B1, ZNF276, PWP1, ZWINT, INO80, UBE2H, UNCX, NIFK, NELFE, TKT, HNRNPA0, ACKR5, VPS37A, PIANP, ARF3,
CD8B, ANTKMT, ORC3, SLAMF9, ATP5PD, CHST3, DYRK1B, MRPL19, PYROXD1, ARF1, BMS1, GPATCH1, DLGAP5, KDM8, CDK10, MZT2B, MRPL4, CZIB, HORMAD1, UPK3BL1, ZBTB12, LRCH2, GPR61, JMJD6, R3HDM2,
ANAPC13, RANBP9, TOMM20, KAT5, PRRC2A, PPA1, PRF1, KCNK16, CARD9, HNRNPF, PET100, ERCC3, TNPO3, COMTD1, TYMS, KIAA2013, CERS4, TNFRSF12A, C10orf53, EIF5A, SFPQ, RPUSD4, DNAJC14, TMEM141, AURKB,
RGS11, RNF208, STKLD1, NOPCHAP1, CRAMP1, ZNF384, SEMA6B, NEDD9, RPLP2, DNASE1, ARHGEF25, SLC25A3, FBXL16, MYBL2, ARIH1, GAL, ATP5F1A, PSMD9, NRDC, HPS6, TOMM20L, DNAJA4, NDUFS1, PDCL3, SEM1,
SCD, PA2G4, ADAT2, HOXC10, GLIS2, THEM4, CFAP251, BZW1, UBE2J2, CWF19L2, TRIO, DEPDC1, C19orf53, MRPL18, ZBTB35, RPL9, SARDH, CBLL2, CHMP7, SMARCC2, PIGQ, CYP17A1, NPEPPS, HOXC11, LSM5,
DDX42, DCST2, MRGBP, PARD6B, MRPS31, FAM89B, PARD3, MRPL24, DENND10, PPWD1, SPATA20, SMC5, NRL, MAP3K11, MYMK, FAM163B, RSPH6A, RPAP2, KIF22, RFC4, IL3, GNL3L, ACY3, MAP4K2, SLC38A10,
P2RX4, C2CD4D, SP1, TAF1B, ACVRL1, RPS21, CCAR2, CELSR3, AGT, A1CF, SRP54, NRDE2, PGGT1B, ZNF205, PIGC, MAP3K7, ECT2, ROM1, MZF1, STIL, LSM4, ARFRP1, SPSB3, BABAM1, NOSIP,
FBXO42, DPP7, CEP57L1, ZNF580, DIMT1, BARD1, CPAMD8, RHOQ, POLR2G, CYP27B1, FFAR1, CHD4, CNOT2, TRIM46, MAN1B1, HECTD1, CCDC183, EAPP, XRCC2, WDR36, FANCA, BRF2, PDE4A, S100A11

Cells: HEK293-A (Embryonic Kidney Cell Line)
Setup: Timecourse, 21 Days, Mutation: RB1 (ETG5925) KO
Phenotype: cell proliferation
